Organism: Homo sapiens
Source: Harmonizome dataset Tahoe Therapeutics Tahoe 100M Perturbation Atlas
Set type: drug perturbation
Association: gene-drug perturbation associations by differential expression of gene following drug perturbation
Measurement: gene expression by RNA-seq

Increased expression (100):
- ATP1B1 (ATPase Na+/K+ transporting subunit beta 1)
- PABPC1 (poly(A) binding protein cytoplasmic 1)
- SLC12A2 (solute carrier family 12 member 2)
- EZR (ezrin)
- TXNIP (thioredoxin interacting protein)
- GPRC5A (G protein-coupled receptor class C group 5 member A)
- SPTBN1 (spectrin beta, non-erythrocytic 1)
- FAT1 (FAT atypical cadherin 1)
- CEMIP (cell migration inducing hyaluronidase 1)
- VCL (vinculin)
- AHNAK (AHNAK nucleoprotein)
- DSPP (dentin sialophosphoprotein)
- HSP90AA1 (heat shock protein 90 alpha family class A member 1)
- MYH9 (myosin heavy chain 9)
- HSPA5 (heat shock protein family A (Hsp70) member 5)
- MYO1E (myosin IE)
- YWHAZ (tyrosine 3-monooxygenase/tryptophan 5-monooxygenase activation protein zeta)
- NDRG1 (N-myc downstream regulated 1)
- PHLDA1 (pleckstrin homology like domain family A member 1)
- TPM4 (tropomyosin 4)
- JUN (Jun proto-oncogene, AP-1 transcription factor subunit)
- LMO7 (LIM domain 7)
- PIGR (polymeric immunoglobulin receptor)
- ACTN4 (actinin alpha 4)
- HSPD1 (heat shock protein family D (Hsp60) member 1)
- VEGFA (vascular endothelial growth factor A)
- MUC13 (mucin 13, cell surface associated)
- ERRFI1 (ERBB receptor feedback inhibitor 1)
- KLF6 (KLF transcription factor 6)
- FOS (Fos proto-oncogene, AP-1 transcription factor subunit)
- SPTAN1 (spectrin alpha, non-erythrocytic 1)
- HSPA8 (heat shock protein family A (Hsp70) member 8)
- MACF1 (microtubule actin crosslinking factor 1)
- H1-0 (H1.0 linker histone)
- PSD3 (pleckstrin and Sec7 domain containing 3)
- FLNB (filamin B)
- P4HA1 (prolyl 4-hydroxylase subunit alpha 1)
- ITGB1 (integrin subunit beta 1)
- HSP90B1 (heat shock protein 90 beta family member 1)
- ITPRID2 (ITPR interacting domain containing 2)
- TNFRSF21 (TNF receptor superfamily member 21)
- EXT1 (exostosin glycosyltransferase 1)
- MBNL1 (muscleblind like splicing regulator 1)
- PGK1 (phosphoglycerate kinase 1)
- KRT8 (keratin 8)
- ANXA2 (annexin A2)
- CD55 (CD55 molecule (Cromer blood group))
- IQGAP1 (IQ motif containing GTPase activating protein 1)
- ITPR2 (inositol 1,4,5-trisphosphate receptor type 2)
- PDLIM5 (PDZ and LIM domain 5)
- PLEC (plectin)
- KRT18 (keratin 18)
- ATP2B1 (ATPase plasma membrane Ca2+ transporting 1)
- EMP1 (epithelial membrane protein 1)
- ANXA1 (annexin A1)
- MYO5B (myosin VB)
- LOC102724023 (glutamine amidotransferase class 1 domain containing 3B)
- LGALS3 (galectin 3)
- ANTXR2 (ANTXR cell adhesion molecule 2)
- SERPINB1 (serpin family B member 1)
- EPHA2 (EPH receptor A2)
- PALLD (palladin, cytoskeletal associated protein)
- MYH14 (myosin heavy chain 14)
- FHIT (fragile histidine triad diadenosine triphosphatase)
- ERC2 (ELKS/RAB6-interacting/CAST family member 2)
- ETS2 (ETS proto-oncogene 2, transcription factor)
- FHL2 (four and a half LIM domains 2)
- HSP90AB1 (heat shock protein 90 alpha family class B member 1)
- SMYD3 (SET and MYND domain containing 3)
- PPP1R15A (protein phosphatase 1 regulatory subunit 15A)
- ITGA6 (integrin subunit alpha 6)
- MAML3 (mastermind like transcriptional coactivator 3)
- DDIT4 (DNA damage inducible transcript 4)
- EGR1 (early growth response 1)
- ERO1A (endoplasmic reticulum oxidoreductase 1 alpha)
- HILPDA (hypoxia inducible lipid droplet associated)
- RPLP0 (ribosomal protein lateral stalk subunit P0)
- AREG (amphiregulin)
- PDIA3 (protein disulfide isomerase family A member 3)
- DYNC1H1 (dynein cytoplasmic 1 heavy chain 1)
- CEACAM5 (CEA cell adhesion molecule 5)
- SHB (SH2 domain containing adaptor protein B)
- TPM1 (tropomyosin 1)
- ELF3 (E74 like ETS transcription factor 3)
- FAM13A (family with sequence similarity 13 member A)
- HIVEP2 (HIVEP zinc finger 2)
- RAB11FIP1 (RAB11 family interacting protein 1)
- KLF5 (KLF transcription factor 5)
- CUX1 (cut like homeobox 1)
- USP53 (ubiquitin specific peptidase 53)
- MYO1D (myosin ID)
- LMNA (lamin A/C)
- SNX9 (sorting nexin 9)
- S100A6 (S100 calcium binding protein A6)
- SOX9 (SRY-box transcription factor 9)
- EPCAM (epithelial cell adhesion molecule)
- PCDH9 (protocadherin 9)
- BAIAP2L1 (BAR/IMD domain containing adaptor protein 2 like 1)
- FZR1 (fizzy and cell division cycle 20 related 1)
- CRIM1 (cysteine rich transmembrane BMP regulator 1)

Decreased expression (100):
TMSB10, RPS12, FTH1, RPL37A, GOLGA4, MON2, AKAP9, RPS8, RPS23, RPS3, RPLP2, TTC3, COG5, RPS29, RPL13A, AP3B1, SLC7A11, ZFAND3, RBM25, PTEN, MDM2, DERA, GPHN, REV3L, GSK3B,
RPLP1, RPL26, SCFD1, ASCC3, RPL28, BTBD9, SEC22A, RPS27A, ZCCHC7, TAS2R14, RPL9, RPL38, ANKHD1, METTL15, FNDC3A, RPL31, MBD5, ANKRD17, MT2A, RPL37, ANKIB1, BIRC6, PGM3, TUBB4B, NBAS,
MBNL2, RPS6, RPS17, RPS2, CASK, FBXW7, RPL35, NFXL1, PNISR, NPSR1, GOLGB1, RNF145, GCLC, POTEF, TNKS, OGA, ACTG1, RPS24, PTPN4, CDC42BPA, TAF1D, PUM2, HNRNPH1, NCOR1, SLCO1B3,
SRP54, CDK13, XRN1, ISG15, USO1, UBR3, SEC31A, SEC24D, S100P, NEBL, RPS5, COG6, SND1, PNN, IARS1, CARD16, RFX7, ITFG1, PTPRE, SRSF11, DYM, AGRN, PIBF1, DDB2, SLC10A7

Gene list: Minodronic acid_LS 180
Minodronic acid perturbation in LS 180 cell line (Tahoe Therapeutics)
